# levcycloserine-4524

Organism: Homo sapiens
Source: Harmonizome dataset CMAP Signatures of Differentially Expressed Genes for Small Molecules
Set type: small molecule perturbation
Association: gene-small molecule associations by differential expression of gene following small molecule perturbation
Measurement: gene expression by microarray

Increased expression (97):
CD3D, GPLD1, B3GNT3, CCDC186, LOXL2, HOXB1, CST1, MUC8, GLRA1, NPHS2, NDUFB7, KCNAB1, DVL3, DIAPH2-AS1, C8A, IDI2-AS1, SSX1, ZNF518A, C5AR1, NAALAD2, LOC100286895, AFF4, RABGAP1L, KRTAP5-9, CENPO,
ENTPD1, CEACAM7, KCND3, DYNC1LI2, TCP10L3, MAGOH2P, CTNND2, A2M, ZSCAN18, CFHR2, FBXW4P1, UGT2B15, TTC39A, CYTH1, LLGL1, COL1A1, GNAO1, ASPN, TMPRSS2, UNC93A, GATA3, PLEKHS1, ACRV1, HLA-DRB1, KCNN1,
RUNX1, ITM2A, SCAND2P, STK17B, PMCHL1, CYP2A6, CCL5, TRIM10, ITGA2B, ZNF334, IL1RN, MCOLN3, MMP16, FLT4, CNNM4, RNF126P1, VIPR2, PTPN12, KIF5C, RGS7, MDM2, NRP1, GNA15, ZNF391, SGK2,
HOXC5, TECTA, THOC5, GPR19, BUB1, SPTBN5, OCA2, SPAG8, MTHFR, GPC3, NEURL1, MYL10, PRKCA, FBXO22, MAGI2, HSD17B6, SUSD5, LCOR, PDE11A, FLT3LG, ADARB1, LRRTM2

Decreased expression (100):
ABHD8, ABTB2, ACIN1, ACSL4, ANKRD40, APOL6, ARHGEF16, ASPHD1, BAHD1, CA5BP1, CATSPERZ, CDH7, CENPT, CHMP7, CHRNB1, DCUN1D2, DDIT4, DHX35, DNAJC13, EFNA3, EMSY, EN2, ENTPD5, EPHA4, FBXL6,
FHOD1, FOXK2, FSTL3, GFPT2, GIT1, GNB1L, GPX2, GUSBP3, H2BC17, H3C8, HDAC7, HIRA, IKBKE, LIN7B, LRRK1, MAP3K6, MAST3, MCC, MEIS1, MFSD11, MON1B, MRM1, MRNIP, MRPL28, MTA2,
MYH15, NDRG1, NDRG4, NOTCH1, NR1H3, NRSN2, NT5DC3, PDXDC1, PHACTR4, PIP5K1C, PLEKHF1, POLA1, PPP2R3B, PPRC1, PRKAA2, PRKX, PRR7, RABL6, RFWD3, RGS17, RPH3AL, SEC14L2, SELENOP, SERPINH1, SH3TC2,
SHARPIN, SMARCD3, SMUG1, STAG3, STARD3, STK16, TBC1D8B, THBS3, TIMM50, TMEM132A, TNKS2, TOR4A, TRAIP, TRMT2A, VAT1, WDR19, YPEL1, ZBTB22, ZFAND3, ZNF205, ZNF276, ZNF510, ZNF667, ZNF747, ZNF768
